P4HA2
Homo sapiens, Harmonizome dataset LINCS L1000 CMAP CRISPR Knockout Consensus Signatures

prolyl 4-hydroxylase, alpha polypeptide II. This gene encodes a component of prolyl 4-hydroxylase, a key enzyme in collagen synthesis composed of two identical alpha subunits and two beta subunits. The encoded protein is one of several different types of alpha subunits and provides the major part of the catalytic site of the active enzyme. In collagen and related proteins, prolyl 4-hydroxylase catalyzes the formation of 4-hydroxyproline that is essential to the proper three-dimensional folding of newly synthesized procollagen chains. Alternatively spliced transcript variants encoding different isoforms have been described. [provided by RefSeq, Jul 2008] (NCBI Entrez Gene Database, 8974)

Link: https://ncbi.nlm.nih.gov/gene/8974
Set type: gene perturbation
Association: gene-gene associations by differential expression of gene A following perturbation of gene B
Measurement: gene expression by L1000 assay

Increased expression (248):
HSPA1A SSBP2 CXCL13 CLU LTF GUCY1A1 NRCAM ATF3 S100A8 PRKAR2B MAP7 MMP9 MAGEA3 XIC BASP1 NEAT1 PEG10 S100A9 KLHL24 SAT1 GSK3B CD9 SERPINB2 GNA11 CORO1A
IFI6 HMOX1 PSAP TIMM22 BIK TACSTD2 PLPP3 BTG1 PTGDS MCL1 PCDH9 NEFM DACH1 COL15A1 PCP4 DLK1 PLBD1 GJA1 PDP1 POU2AF1 H2AC6 WSB1 CLDN4 NAMPT SLC5A6
GALNT3 SNAP25 IDS SCPEP1 RND3 H2BC5 CSTA CHAC1 PBXIP1 SGCE CHIC2 CLDN7 PERP C21orf91 BTG2 CLDN3 ASS1 PGGHG GARS1 CDKN1A JCHAIN G0S2 KRT23 ID3 ZNF91
CKS2 GULP1 EFNB2 HSPA6 CEBPG MMD PHYH NCBP2 F13A1 LCN2 STAB1 RIN2 MVP JUNB COL6A3 SLC12A2 ICA1 TBX3 BEX4 NEBL PPP1R13B CD52 CD163 CHD1 IFRD1
BIRC3 HMGCS1 LPAR1 SERPINI1 DUSP5 DNM1L EPB41L4B ACKR3 PMAIP1 LGALS3 PLAAT3 ANGPT1 GPR37 RALA FRMD4B PTP4A1 PRSS3 ATP2A3 PLCB1 GNG11 MAF CCDC6 RIT1 TM4SF1 ANK2
CAST NCF4 CRK GADD45A PDE8B MLLT11 CCNA2 PBX3 ERG PRUNE2 TSPYL5 TFDP2 BCL3 NCF1C SOX9 PRPF18 VTCN1 APOLD1 SCARB2 PTHLH ADIRF GNAI1 TUBB2A ARMCX3 INTS6
ANK3 CHRNA3 DPEP1 MZB1 KRT14 SORT1 ARF3 DDIT3 IFI27 SCGB1D2 ARPC1B CHI3L2 LYPLA1 CSRP3 GSDMB SELE PIK3CA ASNS UPF2 TPST2 FGL2 ICAM2 GCH1 INHBB DDA1
CALB1 TNFSF4 RPP38 PDZRN3 MTARC1 ZNF430 WASL RCAN2 AUTS2 ABHD11 SVIL NXN KLF6 ZIC1 SH3TC1 MARCHF6 FST GBA1LP ITPR1 RGS16 GPATCH2 EGR1 KLF11 UPP1 ZNF117
TLK2 OGA BAZ2B ARHGEF40 ABHD4 ENTPD1 MSMO1 PTK2B TLE1 HSPB8 TSPAN15 KDM5B PON2 ZNF43 VWF HTRA1 NBPF10 CHODL ZKSCAN1 MT1M WLS SRPK2 CCNG2 ENPP2 MAX
MEF2C SRGN TRPS1 NCDN AREG RPS6KA5 RNF19B RCBTB2 SERPINB5 ATP6V1C1 TYMP PAK1IP1 MYB TAC1 PPBP CRELD2 PENK CGGBP1 H2AC8 SMURF2 CTSB EVI2A FYN

Decreased expression (250):
RPS4Y1, KIF20A, NPTX2, ANOS1, HS3ST1, EIF1AY, CDH2, TXNDC9, GAPDH, DHRS3, TIMP3, MDFIC, SLC6A8, TGM2, COL11A1, IMPDH2, GALNT14, SLC39A8, RNF130, OXA1L, SPON1, CYP2B6, P4HA2, AXL, LGALS13,
SPDL1, USP7, MFAP5, TLCD3A, COPS7A, ST6GAL1, PAPSS2, TNC, OIP5, SFTPA2, MYO5C, IGFBP1, SCGB1A1, PIH1D1, VKORC1, DCXR, TBC1D9B, CYP3A5, KDM5D, GAS1, C4BPA, CADPS2, SPARC, IGFBP2, SFTPD,
UBR7, MLH1, SEPTIN10, GSTA4, SOX11, RNASET2, LOX, PTGIS, COXFA4L2, SRC, PHB2, SNRPB, LITAF, PCNA, NLGN4X, PURA, UGT2A3, CA9, PXMP2, EIF3K, RNH1, DAPK1, CPS1, RNPS1, AKAP7,
CD40, NDNF, IMPA2, ANG, CDC25C, MNS1, CCNG1, CLDN10, MUC5B, PLK1, HIGD2A, STK10, IFITM3, NME4, KMO, UQCRC1, ITGA4, FAM3C, OLIG2, APEH, SNX24, HDAC3, DOK5, COMP, TOX3,
KIF23, HDAC6, MOXD1, GYPC, EPRS1, SPC25, HMMR, CPB2, ANXA10, SSR2, INSIG2, CDCA3, ADH1B, BNIP3, CP, SNRPA, NR1H4, ICMT, WT1, SDC2, PIMREG, BCLAF1, TMEM255A, CRYM, ECI2,
PGC, FTSJ1, TCTN1, TLR4, SFTPB, B3GNT1, CBFB, ETV5, KIF15, PRKD3, CDH13, C3, IFITM1, FBXW11, RNASEH2A, TMSB15A, HLA-DPA1, XYLT1, SERPINE2, UBL3, NAT1, ESR1, CDH11, SNRNP200, GALNT10,
DCK, MAMLD1, SERPINA1, LPCAT1, MSRA, CFI, SNRNP25, PTPRZ1, CTSE, SCNN1A, SRSF6, MIA3, MYD88, DIAPH1, ODAM, TGFBI, RUFY3, CLEC2B, GSTT1, CDC45, POLR2I, WNT5A, FBXO5, MRPL23, STARD7,
SUMO3, RFC5, SH3BP4, TMCO6, FCER1A, ARL5A, ITIH2, KARS1, FTO, GLO1, CXCL14, MAST2, ACSL5, WFDC2, FERMT1, UNC13B, KRT18, PTTG1IP, FXYD5, UBE2D2, RRM1, UGT2B17, KCNN4, RPL29, DPP8,
ATP10D, SPG11, FGF9, MPHOSPH9, EPYC, GRHPR, LTA4H, FBL, HOXC10, IFRD2, SLC17A3, TMEM131, FGG, HYAL1, HELLS, IFITM2, VBP1, MRPL12, ENO2, SLC2A4RG, DHPS, RAD51AP1, CA2, ACSL4, CENPE,
PRKCB, DDX46, NHERF1, LACTB2, HP, KIF18B, SLC47A1, UNG, MYBL2, NCAPG, PAFAH1B3, BEX1, PAFAH1B1, DDX3Y, RPL10, APPL1, TP53, MKKS, CSPG5, GLT8D1, SLAMF7, PRTN3, TARDBP, SMARCC1, NCAPH
